Organism: Homo sapiens
Source: Harmonizome dataset Tahoe Therapeutics Tahoe 100M Perturbation Atlas
Set type: drug perturbation
Association: gene-drug perturbation associations by differential expression of gene following drug perturbation
Measurement: gene expression by RNA-seq

Increased expression (100):
- EFNA5 (ephrin A5)
- ABTB2 (ankyrin repeat and BTB domain containing 2)
- ITPR1 (inositol 1,4,5-trisphosphate receptor type 1)
- CAMK1D (calcium/calmodulin dependent protein kinase ID)
- MAGI2 (membrane associated guanylate kinase, WW and PDZ domain containing 2)
- CD44 (CD44 molecule (IN blood group))
- FAM20C (FAM20C golgi associated secretory pathway kinase)
- AGAP1 (ArfGAP with GTPase domain, ankyrin repeat and PH domain 1)
- AKAP12 (A-kinase anchoring protein 12)
- GRB10 (growth factor receptor bound protein 10)
- SOD2 (superoxide dismutase 2)
- HMGA2 (high mobility group AT-hook 2)
- PARP14 (poly(ADP-ribose) polymerase family member 14)
- FNDC3B (fibronectin type III domain containing 3B)
- IFI44L (interferon induced protein 44 like)
- ASPH (aspartate beta-hydroxylase)
- SDK1 (sidekick cell adhesion molecule 1)
- LRMDA (leucine rich melanocyte differentiation associated)
- ITGA2 (integrin subunit alpha 2)
- NAV2 (neuron navigator 2)
- PLOD2 (procollagen-lysine,2-oxoglutarate 5-dioxygenase 2)
- EXT1 (exostosin glycosyltransferase 1)
- CA12 (carbonic anhydrase 12)
- MTSS1 (MTSS I-BAR domain containing 1)
- GFPT2 (glutamine--fructose-6-phosphate transaminase 2)
- ATXN1 (ataxin 1)
- MAML3 (mastermind like transcriptional coactivator 3)
- NHS (NHS actin remodeling regulator)
- SMAD3 (SMAD family member 3)
- PITPNC1 (phosphatidylinositol transfer protein cytoplasmic 1)
- SEPTIN9 (septin 9)
- GBE1 (1,4-alpha-glucan branching enzyme 1)
- MYO10 (myosin X)
- ANGPTL4 (angiopoietin like 4)
- ZSWIM6 (zinc finger SWIM-type containing 6)
- DST (dystonin)
- NFATC2 (nuclear factor of activated T cells 2)
- HSP90AA1 (heat shock protein 90 alpha family class A member 1)
- ENO1 (enolase 1)
- HIPK2 (homeodomain interacting protein kinase 2)
- STAT1 (signal transducer and activator of transcription 1)
- INTS6 (integrator complex subunit 6)
- MACF1 (microtubule actin crosslinking factor 1)
- MSRB3 (methionine sulfoxide reductase B3)
- SQSTM1 (sequestosome 1)
- AADAC (arylacetamide deacetylase)
- SAMD9 (sterile alpha motif domain containing 9)
- FN1 (fibronectin 1)
- EIF2AK2 (eukaryotic translation initiation factor 2 alpha kinase 2)
- EEF1A1 (eukaryotic translation elongation factor 1 alpha 1)
- NRG1 (neuregulin 1)
- HIVEP2 (HIVEP zinc finger 2)
- DCBLD2 (discoidin, CUB and LCCL domain containing 2)
- TGM2 (transglutaminase 2)
- IMMP2L (inner mitochondrial membrane peptidase subunit 2)
- ALCAM (activated leukocyte cell adhesion molecule)
- RNF213 (ring finger protein 213)
- LHFPL2 (LHFPL tetraspan subfamily member 2)
- CDH13 (cadherin 13)
- CDCP1 (CUB domain containing protein 1)
- LOX (lysyl oxidase)
- B2M (beta-2-microglobulin)
- LOXL2 (lysyl oxidase like 2)
- GALNT18 (polypeptide N-acetylgalactosaminyltransferase 18)
- PALM2AKAP2 (PALM2 and AKAP2 fusion)
- PMEPA1 (prostate transmembrane protein, androgen induced 1)
- TTC28 (tetratricopeptide repeat domain 28)
- TIMP1 (TIMP metallopeptidase inhibitor 1)
- FER (FER tyrosine kinase)
- RAD51B (RAD51 paralog B)
- GLIS3 (GLIS family zinc finger 3)
- ADAMTS14 (ADAM metallopeptidase with thrombospondin type 1 motif 14)
- NAV1 (neuron navigator 1)
- SIPA1L1 (signal induced proliferation associated 1 like 1)
- IFI6 (interferon alpha inducible protein 6)
- GPRC5A (G protein-coupled receptor class C group 5 member A)
- ASCC3 (activating signal cointegrator 1 complex subunit 3)
- FTH1 (ferritin heavy chain 1)
- POTEF (POTE ankyrin domain family member F)
- GLS2 (glutaminase 2)
- NOTCH2 (notch receptor 2)
- IRAK2 (interleukin 1 receptor associated kinase 2)
- PLIN2 (perilipin 2)
- DIP2C (DIP2 acetate--CoA ligase C (putative))
- PRKCA (protein kinase C alpha)
- EGFR (epidermal growth factor receptor)
- MX1 (MX dynamin like GTPase 1)
- BNIP3L (BCL2 interacting protein 3 like)
- CRIM1 (cysteine rich transmembrane BMP regulator 1)
- ERRFI1 (ERBB receptor feedback inhibitor 1)
- TGFB1 (transforming growth factor beta 1)
- SPTAN1 (spectrin alpha, non-erythrocytic 1)
- ABL2 (ABL proto-oncogene 2, non-receptor tyrosine kinase)
- IFIT2 (interferon induced protein with tetratricopeptide repeats 2)
- ICAM1 (intercellular adhesion molecule 1)
- WWOX (WW domain containing oxidoreductase)
- HNRNPA2B1 (heterogeneous nuclear ribonucleoprotein A2/B1)
- EHBP1 (EH domain binding protein 1)
- SVIL (supervillin)
- BAZ1A (bromodomain adjacent to zinc finger domain 1A)

Decreased expression (100):
NAMPT HSP90B1 HSPA5 GOLGA4 GAPDH RBM39 RICTOR P4HB TMSB10 KDM2A LMAN1 CD55 FTL RAB1A IGFBP3 SRP54 KDM3A CNOT2 COG5 OGA KMT2C PTMA CSGALNACT1 HIF1A CANX
PDIA3 GFPT1 BASP1 SEC31A WDR45B SETD5 DLG1 USP3 GLCCI1 RIOK3 UBA6 EIF1 PIK3C2A ITCH GARS1 RBPJ TAF1D MAP3K2 YME1L1 STRN3 SPAG9 COPA SBF2 ELL2 ACBD3
NPEPPS FAM13A ZNF292 UBR5 DNAJC1 HSP90AB1 OXSR1 NIPBL MORF4L2 GLG1 MARCHF6 WASF2 HERC4 ARID4B WAC SUCO TMEM263 RAP1B RAB5A GCC2 ZCCHC7 MAP1LC3B RNF145 TRPC4AP ZMYND8
RB1CC1 NPC1 ZFAND3 SPRED2 PRRC2C BLZF1 JMJD1C IER3 RAB6A SEC23A YBX3 PTPN12 USP34 PABPC1 CALR RNF24 UGCG OSMR TPR NF1 MON2 COPB1 UBE2H CTNND1 TTC3

Set: Torkinib_NCI-H1792
Torkinib perturbation in NCI-H1792 cell line (Tahoe Therapeutics)
